Organism: Homo sapiens
Source: Enrichr library LINCS L1000 Chem Pert
Set type: genes differentially expressed after treatment with a drug or compound
Resource: https://clue.io/

Up-regulated or higher (29):
ADRA2A, APBB2, BIRC3, BRAP, BRD4, CACNA1G, CALM1, CAPN10, CCHCR1, CCND3, CORO1A, COX7C, CPA2, CRELD2, CUL5, CYP51A1, DPH2, DTNA, EDAR, EPS15, FERMT2, GAPDH, HAVCR1, ITPR3, NFX1,
NPM1, PTMA, RRN3, WASHC5

Down-regulated or lower (40):
ACTG1, ADAMTS8, AKAP9, AKR1C1, ALPK1, ASGR2, ATAD2, ATP6V0A4, C1orf56, CALCRL, CD80, CEP85, CHMP6, CLEC5A, CPM, CYSLTR2, DPF2, ELAVL1, GABRA4, GABRP, GINS2, GNAT1, GPD2, HNRNPH2, KIF18B,
LAMB4, LRRC15, PMPCA, PRDM16, RARB, SLC26A1, SMC4, ST8SIA2, TEDC2, TGFBR2, TMT1A, WNT6, XPNPEP1, ZNF132, ZNF395

Set: CPC014 NPC 24H-s1039-10.0
